LJP005 BT20 3H-buparlisib-0.37
Homo sapiens, Enrichr library LINCS L1000 Chem Pert

Set type: genes differentially expressed after treatment with a drug or compound
Resource: https://clue.io/

Up-regulated or higher (24):
- ARID5B (AT-rich interaction domain 5B)
- ATF3 (activating transcription factor 3)
- BID (BH3 interacting domain death agonist)
- CCN2 (cellular communication network factor 2)
- CDKN1B (cyclin dependent kinase inhibitor 1B)
- CHIC2 (cysteine rich hydrophobic domain 2)
- COL10A1 (collagen type X alpha 1 chain)
- COL11A1 (collagen type XI alpha 1 chain)
- DUSP6 (dual specificity phosphatase 6)
- ERBB3 (erb-b2 receptor tyrosine kinase 3)
- GLUL (glutamate-ammonia ligase)
- IFI6 (interferon alpha inducible protein 6)
- IGFBP2 (insulin like growth factor binding protein 2)
- IGFBP5 (insulin like growth factor binding protein 5)
- IGFBP7 (insulin like growth factor binding protein 7)
- MGP (matrix Gla protein)
- N4BP2L2 (NEDD4 binding protein 2 like 2)
- PRKAR1A (protein kinase cAMP-dependent type I regulatory subunit alpha)
- SERPINA3 (serpin family A member 3)
- TMEM123 (transmembrane protein 123)
- TMT1A (thiol methyltransferase 1A)
- TOP2A (DNA topoisomerase II alpha)
- VAV3 (vav guanine nucleotide exchange factor 3)
- WASHC4 (WASH complex subunit 4)

Down-regulated or lower (9):
UTP14A, CPM, LIMCH1, PTPRM, PODXL, LTF, PTGDS, CXCL5, NNMT
